Set: GSE176093 0 V 3 MINERAL OIL MOUSE
Species: Mus musculus
Database: Enrichr library RummaGEO DrugPerturbations 2025
Study: GSE176093
Set type: genes differentially expressed after treatment with a drug or compound
Resource: https://rummageo.com/

Up-regulated or higher (84):
- Ddah1 (dimethylarginine dimethylaminohydrolase 1)
- Abcc2 (ATP-binding cassette, sub-family C member 2)
- Hint3 (histidine triad nucleotide binding protein 3)
- Sphk2 (sphingosine kinase 2)
- Palld (palladin, cytoskeletal associated protein)
- ZNF205
- 2900026A02Rik (RIKEN cDNA 2900026A02 gene)
- Atosa (atos homolog A)
- LOC124904660
- Gpt (glutamic pyruvic transaminase, soluble)
- Thnsl2 (threonine synthase-like 2 (bacterial))
- Gstz1 (glutathione transferase zeta 1 (maleylacetoacetate isomerase))
- Riiad1 (regulatory subunit of type II PKA R-subunit (RIIa) domain containing 1)
- Gabrb1 (gamma-aminobutyric acid type A receptor subunit beta 1)
- Ubox5 (U box domain containing 5)
- Nova1 (NOVA alternative splicing regulator 1)
- Asl (argininosuccinate lyase)
- Ahcy (S-adenosylhomocysteine hydrolase)
- Zfp787 (zinc finger protein 787)
- Oat (ornithine aminotransferase)
- Nr1d1 (nuclear receptor subfamily 1, group D, member 1)
- Esrp2 (epithelial splicing regulatory protein 2)
- Apoa2 (apolipoprotein A-II)
- Mterf4 (mitochondrial transcription termination factor 4)
- Mrpl12 (mitochondrial ribosomal protein L12)
- Cox5b (cytochrome c oxidase subunit 5B)
- Dtna (dystrobrevin alpha)
- Dnajc18 (DnaJ heat shock protein family (Hsp40) member C18)
- Mtarc2 (mitochondrial amidoxime reducing component 2)
- Aldob (aldolase B, fructose-bisphosphate)
- B4galt3 (UDP-Gal:betaGlcNAc beta 1,4-galactosyltransferase, polypeptide 3)
- Kdm6b (KDM1 lysine (K)-specific demethylase 6B)
- Pip5k1a (phosphatidylinositol-4-phosphate 5-kinase, type 1 alpha)
- Otc (ornithine transcarbamylase)
- B3gnt8 (UDP-GlcNAc:betaGal beta-1,3-N-acetylglucosaminyltransferase 8)
- Dhdh (dihydrodiol dehydrogenase)
- Slc1a2 (solute carrier family 1 (glial high affinity glutamate transporter), member 2)
- Hectd2 (HECT domain E3 ubiquitin protein ligase 2)
- Egr1 (early growth response 1)
- Rrp7a (ribosomal RNA processing 7 homolog A)
- Gcdh (glutaryl-Coenzyme A dehydrogenase)
- Apoc3 (apolipoprotein C-III)
- Cyp4v3 (cytochrome P450, family 4, subfamily v, polypeptide 3)
- Crat (carnitine acetyltransferase)
- Mip (major intrinsic protein of lens fiber)
- Slc17a8 (solute carrier family 17 (sodium-dependent inorganic phosphate cotransporter), member 8)
- Nadk2 (NAD kinase 2, mitochondrial)
- Pctp (phosphatidylcholine transfer protein)
- Drc12 (dynein regulatory complex subunit 12)
- Hmgcs2 (3-hydroxy-3-methylglutaryl-Coenzyme A synthase 2)
- Prdx5 (peroxiredoxin 5)
- Prlr (prolactin receptor)
- Serpina6 (serine (or cysteine) peptidase inhibitor, clade A, member 6)
- Trub2 (TruB pseudouridine (psi) synthase family member 2)
- Rnf186 (ring finger protein 186)
- Mmp16 (matrix metallopeptidase 16)
- Fzd8 (frizzled class receptor 8)
- Tdo2 (tryptophan 2,3-dioxygenase)
- Shmt1 (serine hydroxymethyltransferase 1 (soluble))
- Sec61a1 (SEC61 translocon subunit alpha 1)
- Serpinf1 (serine (or cysteine) peptidase inhibitor, clade F, member 1)
- Lipc (lipase C, hepatic type)
- Ca3 (carbonic anhydrase 3)
- Dlec1 (deleted in lung and esophageal cancer 1)
- Agl (amylo-1,6-glucosidase, 4-alpha-glucanotransferase)
- Calb1 (calbindin 1)
- Klhl31 (kelch-like 31)
- Ddx23 (DEAD box helicase 23)
- Decr1 (2,4-dienoyl CoA reductase 1, mitochondrial)
- Acbd5 (acyl-Coenzyme A binding domain containing 5)
- Hjurp (Holliday junction recognition protein)
- Nr1i3 (nuclear receptor subfamily 1, group I, member 3)
- Bdh1 (3-hydroxybutyrate dehydrogenase, type 1)
- Cadm1 (cell adhesion molecule 1)
- Coq4 (coenzyme Q4)
- Agt (angiotensinogen)
- Etnppl (ethanolamine phosphate phospholyase)
- Cfap119 (cilia and flagella associated protein 119)
- Fbxo21 (F-box protein 21)
- Fam13a (family with sequence similarity 13, member A)
- Pgpep1 (pyroglutamyl-peptidase I)
- Kif1c (kinesin family member 1C)
- Sdc2 (syndecan 2)
- Slc38a4 (solute carrier family 38, member 4)

Down-regulated or lower (194):
Actb, Adam12, Adgre1, Adgre5, Ahnak2, Aif1, Aldh1a2, Alpk2, Ang, Anxa1, Apcs, APOBEC3H, Arhgap30, Arhgef12, Armcx1, Arpc1b, Asf1b, Bnc1, Atp7b, Batf2, Bicc1, C5ar1, C6, Cpb2, Cavin3,
Ccng2, Ccnyl1, Cd14, Cd200, Cd302, Cd53, Cdh3, Cdhr5, Cebpd, Cfb, Cfh, Cfp, Chi3l1, Chl1, Cib3, Cldn10, Clec4e, Col1a1, Col1a2, Col3a1, Col4a1, Col5a2, Cp, Crem, Crip1,
Crip2, Ctsc, Cxcl16, Cxcr3, Dnah1, Dok2, Dut, Dync2li1, Lbp, Epdr1, Errfi1, Ezr, Fabp5, Fam222a, Fcer1g, Fgg, Fgl1, Flrt2, Folr1, Folr2, Fosl2, Fzd2, Gjb5, Glyr1, Gng11,
Gpm6a, Hk3, Hp, Hpx, Hspb1, Igfbp7, Il16, Ints6l, Irf7, Irf8, Itgb8, Jun, Kcne4, Krt19, Lcn2, Lgals3, Lhx6, Lpcat2, Lrch4, Lrrn4, Lrg1, Lrmda, Ltbp4, Ly6e, Marcks, Mfsd2a,
Ms4a7, Msr1, Mst1r, Mtnr1b, Muc1, Mustn1, Mxra7, Ncapd2, Ndrg1, Nfam1, Ntrk2, Oas3, Otulinl, P2ry13, Pdia5, Pfkfb4, Plac9, Plxdc2, Pnp, Prg4, Prkar1b, Prmt3, Prok2, Pros1, Prss12,
Psip1, Psma4, Psmb8, Ptger3, Ptgis, Ptprc, Ptrh1, Rab5a, Rab6a, Rac2, Rad51b, Rap1b, Rhob, Rhoq, Rims4, Rnase4, Rpusd1, Rras, Rtp4, S100a11, S100a6, S100a8, S100a9, Sema3d, Septin3,
Spic, Serping1, Serpinh1, Sgcd, Sgce, Shisa5, Slc25a47, Slc39a8, Slc8a1, Smpd3, Soat1, Sparc, Spata13, Spc25, Spon1, St6gal1, Stap2, Steap4, Sting1, Syn3, Syne4, Tagln2, Tcim, Tgfbi, Tgm2,
Timp1, Tmem108, Tmem176a, Tmem176b, Tmem254, Tmem268, Tmsb10, Tnfrsf1a, Trh, Tspan8, Twf1, Ubxn11, Ucp2, Upk1b, Upk3b, Vcam1, Vcan, Vegfc
